Gene list: CPC019 MCF7 24H-BRD-K23282736-10.0
Species: Homo sapiens
Database: Enrichr library LINCS L1000 Chem Pert
Set type: genes differentially expressed after treatment with a drug or compound
Resource: https://clue.io/

Up-regulated or higher (95):
- ADA (adenosine deaminase)
- ADAR (adenosine deaminase RNA specific)
- ADCK2 (aarF domain containing kinase 2)
- ADCYAP1 (adenylate cyclase activating polypeptide 1)
- ADH5 (alcohol dehydrogenase 5 (class III), chi polypeptide)
- ADRA1A (adrenoceptor alpha 1A)
- AGRN (agrin)
- AKR1C3 (aldo-keto reductase family 1 member C3)
- AKT3 (AKT serine/threonine kinase 3)
- AKTIP (AKT interacting protein)
- ALDH1L1 (aldehyde dehydrogenase 1 family member L1)
- ALG12 (ALG12 alpha-1,6-mannosyltransferase)
- ALPG (alkaline phosphatase, germ cell)
- APOE (apolipoprotein E)
- ARHGAP19 (Rho GTPase activating protein 19)
- ARHGAP22 (Rho GTPase activating protein 22)
- ARID4B (AT-rich interaction domain 4B)
- ASCL1 (achaete-scute family bHLH transcription factor 1)
- ATP6V0A1 (ATPase H+ transporting V0 subunit a1)
- ATP6V0C (ATPase H+ transporting V0 subunit c)
- ATP6V0E1 (ATPase H+ transporting V0 subunit e1)
- ATXN2L (ataxin 2 like)
- BCKDHB (branched chain keto acid dehydrogenase E1 subunit beta)
- CACNA1I (calcium voltage-gated channel subunit alpha1 I)
- CACYBP (calcyclin binding protein)
- CAPRIN1 (cell cycle associated protein 1)
- CARD10 (caspase recruitment domain family member 10)
- CBLB (Cbl proto-oncogene B)
- CCDC144A (coiled-coil domain containing 144A)
- CCL17 (C-C motif chemokine ligand 17)
- CCNA2 (cyclin A2)
- CDC20 (cell division cycle 20)
- CDH17 (cadherin 17)
- CEP85 (centrosomal protein 85)
- CFH (complement factor H)
- CGREF1 (cell growth regulator with EF-hand domain 1)
- CLCNKB (chloride voltage-gated channel Kb)
- CLN8 (CLN8 transmembrane ER and ERGIC protein)
- CNDP2 (carnosine dipeptidase 2)
- COL10A1 (collagen type X alpha 1 chain)
- COLGALT2 (collagen beta(1-O)galactosyltransferase 2)
- DBP (D-box binding PAR bZIP transcription factor)
- DDX31 (DEAD-box helicase 31)
- DECR2 (2,4-dienoyl-CoA reductase 2)
- DEFB1 (defensin beta 1)
- DENR (density regulated re-initiation and release factor)
- DICER1 (dicer 1, ribonuclease III)
- DPM2 (dolichyl-phosphate mannosyltransferase subunit 2, regulatory)
- DTNA (dystrobrevin alpha)
- DUSP22 (dual specificity phosphatase 22)
- ECE2 (endothelin converting enzyme 2)
- EPB41L1 (erythrocyte membrane protein band 4.1 like 1)
- ESR1 (estrogen receptor 1)
- ETAA1 (ETAA1 activator of ATR kinase)
- FBXO24 (F-box protein 24)
- FERMT2 (FERM domain containing kindlin 2)
- GAPDH (glyceraldehyde-3-phosphate dehydrogenase)
- GHR (growth hormone receptor)
- GNG5 (G protein subunit gamma 5)
- GNL3L (G protein nucleolar 3 like)
- GTPBP8 (GTP binding protein 8)
- H2AX (H2A.X variant histone)
- HAVCR1 (hepatitis A virus cellular receptor 1)
- HSP90B1 (heat shock protein 90 beta family member 1)
- IFT122 (intraflagellar transport 122)
- IGF1R (insulin like growth factor 1 receptor)
- IL16 (interleukin 16)
- IL22RA1 (interleukin 22 receptor subunit alpha 1)
- IMPG1 (interphotoreceptor matrix proteoglycan 1)
- INO80B (INO80 complex subunit B)
- ITIH3 (inter-alpha-trypsin inhibitor heavy chain 3)
- KAT7 (lysine acetyltransferase 7)
- KDM4C (lysine demethylase 4C)
- KHDRBS3 (KH RNA binding domain containing, signal transduction associated 3)
- LSM14A (LSM14A mRNA processing body assembly factor)
- NPR2 (natriuretic peptide receptor 2)
- NR0B1 (nuclear receptor subfamily 0 group B member 1)
- NR0B2 (nuclear receptor subfamily 0 group B member 2)
- NR3C1 (nuclear receptor subfamily 3 group C member 1)
- OPRM1 (opioid receptor mu 1)
- OSBPL7 (oxysterol binding protein like 7)
- PACRG (parkin coregulated)
- PLS1 (plastin 1)
- PODNL1 (podocan like 1)
- PPP1R14B (protein phosphatase 1 regulatory inhibitor subunit 14B)
- PRPF18 (pre-mRNA processing factor 18)
- PRY (PTPN13 like Y-linked)
- PTMA (prothymosin alpha)
- SIGLEC8 (sialic acid binding Ig like lectin 8)
- SNX6 (sorting nexin 6)
- SPICE1 (spindle and centriole associated protein 1)
- TAPBPL (TAP binding protein like)
- TDRD3 (tudor domain containing 3)
- UGT8 (UDP glycosyltransferase 8)
- ULK2 (unc-51 like autophagy activating kinase 2)

Down-regulated or lower (31):
EIF4EBP1, CEACAM1, INPP1, PAFAH1B3, TUBB6, ALOX12, CASP3, COASY, VCAN, ALDH9A1, CROCC, DDX19A, ASGR1, CADM4, TPD52L2, ATP2B2, TGFBR2, COBLL1, MYCBP, DUSP4, DRAP1, CHI3L1, HSPA1A, DDT, CNOT4,
GFI1B, ALX3, RPS6, STAT5B, EED, DCAKD
